# CPC006 A673 6H-zm 336372-102.71

Organism: Homo sapiens
Source: Enrichr library LINCS L1000 Chem Pert
Set type: genes differentially expressed after treatment with a drug or compound
Resource: https://clue.io/

Up-regulated or higher (85):
- EPAS1 (endothelial PAS domain protein 1)
- AAK1 (AP2 associated kinase 1)
- ATP6V1C1 (ATPase H+ transporting V1 subunit C1)
- ERG (ETS transcription factor ERG)
- ITCH (itchy E3 ubiquitin protein ligase)
- EIF1AX (eukaryotic translation initiation factor 1A X-linked)
- CPA2 (carboxypeptidase A2)
- NRAS (NRAS proto-oncogene, GTPase)
- ABCC3 (ATP binding cassette subfamily C member 3)
- CACYBP (calcyclin binding protein)
- PPP2R5D (protein phosphatase 2 regulatory subunit B'delta)
- AOX1 (aldehyde oxidase 1)
- PGGHG (protein-glucosylgalactosylhydroxylysine glucosidase)
- ASMTL (acetylserotonin O-methyltransferase like)
- CAPN9 (calpain 9)
- SFRP1 (secreted frizzled related protein 1)
- FKBP1A (FKBP prolyl isomerase 1A)
- IGF1R (insulin like growth factor 1 receptor)
- ASB4 (ankyrin repeat and SOCS box containing 4)
- MAPRE3 (microtubule associated protein RP/EB family member 3)
- EDA (ectodysplasin A)
- MSX1 (msh homeobox 1)
- GRIN1 (glutamate ionotropic receptor NMDA type subunit 1)
- CHML (CHM like Rab escort protein)
- MYC (MYC proto-oncogene, bHLH transcription factor)
- KIAA0753 (KIAA0753)
- MPC2 (mitochondrial pyruvate carrier 2)
- ADGRB1 (adhesion G protein-coupled receptor B1)
- DNMT1 (DNA methyltransferase 1)
- ARHGAP33 (Rho GTPase activating protein 33)
- DUSP1 (dual specificity phosphatase 1)
- ERG28 (ergosterol biosynthesis 28 homolog)
- MIF (macrophage migration inhibitory factor)
- DMPK (DM1 protein kinase)
- CBLL1 (Cbl proto-oncogene like 1)
- CYLD (CYLD lysine 63 deubiquitinase)
- RMC1 (regulator of MON1-CCZ1)
- PPIG (peptidylprolyl isomerase G)
- DHX9 (DExH-box helicase 9)
- COPS8 (COP9 signalosome subunit 8)
- AURKA (aurora kinase A)
- MSRA (methionine sulfoxide reductase A)
- CCNC (cyclin C)
- DPY19L1 (dpy-19 like C-mannosyltransferase 1)
- TAF6 (TATA-box binding protein associated factor 6)
- DNTTIP2 (deoxynucleotidyltransferase terminal interacting protein 2)
- ASMT (acetylserotonin O-methyltransferase)
- CD55 (CD55 molecule (Cromer blood group))
- ZNF407 (zinc finger protein 407)
- CLPP (caseinolytic mitochondrial matrix peptidase proteolytic subunit)
- HBB (hemoglobin subunit beta)
- HRH3 (histamine receptor H3)
- CXCL3 (C-X-C motif chemokine ligand 3)
- GALNT1 (polypeptide N-acetylgalactosaminyltransferase 1)
- FEZ2 (fasciculation and elongation protein zeta 2)
- AKR1C1 (aldo-keto reductase family 1 member C1)
- HLA-DRA (major histocompatibility complex, class II, DR alpha)
- DHX38 (DEAH-box helicase 38)
- KERA (keratocan)
- APMAP (adipocyte plasma membrane associated protein)
- WNT6 (Wnt family member 6)
- PRPF4 (pre-mRNA splicing tri-snRNP complex factor PRPF4)
- GNA11 (G protein subunit alpha 11)
- EFCAB11 (EF-hand calcium binding domain 11)
- ACAA2 (acetyl-CoA acyltransferase 2)
- B4GALT7 (beta-1,4-galactosyltransferase 7)
- STX1A (syntaxin 1A)
- ZNF821 (zinc finger protein 821)
- BAHD1 (bromo adjacent homology domain containing 1)
- LOC100508797
- H6PD (hexose-6-phosphate dehydrogenase/glucose 1-dehydrogenase)
- RAB11FIP2 (RAB11 family interacting protein 2)
- PAF1 (PAF1 component of Paf1/RNA polymerase II complex)
- HDC (histidine decarboxylase)
- AP1S1 (adaptor related protein complex 1 subunit sigma 1)
- HEMK1 (HemK methyltransferase 1, mitochondrial release factors N(5)-glutamine)
- CCDC81 (coiled-coil domain containing 81)
- HEY1 (hes related family bHLH transcription factor with YRPW motif 1)
- CREB1 (cAMP responsive element binding protein 1)
- AQP5 (aquaporin 5)
- HNRNPH2 (heterogeneous nuclear ribonucleoprotein H2)
- OXA1L (OXA1L mitochondrial inner membrane insertase)
- NPAS2 (neuronal PAS domain protein 2)
- HDGFL3 (HDGF like 3)
- EIF4B (eukaryotic translation initiation factor 4B)

Down-regulated or lower (45):
- ADCK2 (aarF domain containing kinase 2)
- ADRB3 (adrenoceptor beta 3)
- ALOX5AP (arachidonate 5-lipoxygenase activating protein)
- APOE (apolipoprotein E)
- APOOL (apolipoprotein O like)
- ATRX (ATRX chromatin remodeler)
- BRD3OS (BRD3 opposite strand)
- C3 (complement C3)
- CCL11 (C-C motif chemokine ligand 11)
- CCND3 (cyclin D3)
- DCT (dopachrome tautomerase)
- DLEC1 (DLEC1 cilia and flagella associated protein)
- DTNB (dystrobrevin beta)
- FHL2 (four and a half LIM domains 2)
- FKBP4 (FKBP prolyl isomerase 4)
- GP2 (glycoprotein 2)
- HCG4B (HLA complex group 4B)
- HRH3 (histamine receptor H3)
- HSPH1 (heat shock protein family H (Hsp110) member 1)
- IGHM (immunoglobulin heavy constant mu)
- IVD (isovaleryl-CoA dehydrogenase)
- KLHL21 (kelch like family member 21)
- KXD1 (KxDL motif containing 1)
- LDB3 (LIM domain binding 3)
- LMX1B (LIM homeobox transcription factor 1 beta)
- LOC100507009
- MBD3 (methyl-CpG binding domain protein 3)
- MELK (maternal embryonic leucine zipper kinase)
- MTCL1 (microtubule crosslinking factor 1)
- NR0B1 (nuclear receptor subfamily 0 group B member 1)
- NR0B2 (nuclear receptor subfamily 0 group B member 2)
- NR4A3 (nuclear receptor subfamily 4 group A member 3)
- NUDT21 (nudix hydrolase 21)
- OR10J1 (olfactory receptor family 10 subfamily J member 1)
- PCLAF (PCNA clamp associated factor)
- PLCB3 (phospholipase C beta 3)
- PPWD1 (peptidylprolyl isomerase domain and WD repeat containing 1)
- PTPRC (protein tyrosine phosphatase receptor type C)
- RFC2 (replication factor C subunit 2)
- SEC22B (SEC22 homolog B, vesicle trafficking protein)
- SH3BP5 (SH3 domain binding protein 5)
- TNNT3 (troponin T3, fast skeletal type)
- TOMM70 (translocase of outer mitochondrial membrane 70)
- VIPAS39 (VPS33B interacting protein, apical-basolateral polarity regulator, spe-39 homolog)
- ZNF586 (zinc finger protein 586)
